Loratadine-10 mg/kg in Water-Rat-Heart-5d
Rattus norvegicus, Enrichr library DrugMatrix

Set type: genes differentially expressed in rat or human cells and tissues after a compound
Resource: https://ntp.niehs.nih.gov/drugmatrix/

Up-regulated or higher (325):
Ube2j2 Ivd Acta2 Junb Resf1 Per1 Cox7a2l Nek7 Dhrs7c Cisd3 Vim Plcg1 C1h19orf81 Mybpc3 Mif Htra3 Crat Slc2a4 Acat1 Obscn Trappc6a Rpl23 Cops9 Phospho1 Btbd10
LOC120101643 Babam2 Slc6a8 Nrbp1 Lgals1 Pdk4 Polr2f Nudt4 Acadl Kcnk3 Retsat Fh Gnb1 Tmed9 Abca8a Rps17 Ddit4l Pdk1 Tarbp2 Git2 Jun Mlycd Bzw2 Ltap1 Pkp2
LOC685548 Nnt Srsf5 Fmc1 Hspb7 Fos Ndufa10l1 Grpel1 Psmb7 Ubr5 Prdx2 Mat2b Edf1 Timm13 Ints13 Inpp5a Clic5 Slc12a7 Akt2 Etfb Prkar1a Park7 Lamb2 C19h1orf198 Mrpl15
Napg Hdac5 Got2 Cox17 Sorbs1 Lrpprc Tppp3 Lamp1 Mmp15 Dars1 Usf2 Atf3 Map3k12 Dhrs11 Mavs Phlda1 Cuta Ppp1ca Ndufb10 Mylk3 Ehd2 Hspb8 Prdx1 Rnh1 Isyna1
Rangrf Depp1 Sod1 Myl3 Nr0b2 Camk1 Hhatl Timm10 Sparcl1 Wdr18 Dennd5a Son Rps10 Smtn Ttn Tfam Cox18 Pank4 Tln1 Mrpl16 Gja1 Hsd17b10 Wbp2 Decr1 Ndufs2
Egr1 Suclg1 Mcrip2 Nfib Dmac1 Tmed2 Fbxw5 Acads Nop53 Tbca Tpm1 Zmynd8 Hcfc1r1 Pfkm Dsp C13h1orf115 Ccdc141 Mdh2 Cox7b Trap1 Dgcr6 Gclm Penk Ankrd10 Idh3g
Rpl12 Afg3l2 Chrac1 Atp5mc1 Ifrd1 Smad5 Aoc3 Kdelr1 Rps3a Eif3h Gstp1 Tmem14c Apbb2 Acp6 Trim72 Ptp4a3 Cox10 Slc38a2 Aldh3a2 Itm2c Hrc C20h6orf136 Cox5a Alas1 Pnrc1
Auh Atp5f1a Csrp1 Nexn Zfand6 Ucp2 Ybx1 Mims1 Serping1 Slc25a20 Furin Spop Cox6a2 Trak2 Ccn2 Adprhl1 Vegfb Psme4 Pccb Myh9 Ndufv2 Ppp2ca Tuba1b Hspa5 Pfdn2
Lamtor4 Tsc22d1 Irak1 Dusp11 LOC100125365 Itgb1bp2 Lamtor2 Ets1 Tmem82 Echdc2 Ctdsp1 Tmem184b Txndc15 Mfn2 Mgp Tgoln2 Smarcd3 Psmd12 Mrpl18 Hipk2 Fahd2a Dnaaf9 Rps6 Lix1l S100a4
Tie1 Col6a3 Acadvl Uqcrh Pdlim3 Hand1 Pxmp4 Tagln Ndufb8 Bsg Cd36 Ndufa5 Ldhb Bckdhb Git1 Hk1 Gpihbp1 Hspg2 Scn7a Rpl39 Churc1 Fgf9 Atp5mf Fxr2 Nfe2l1
Cryab Ctsd Flna Tubb4b Habp4 Rpl35a Card19 Trim63 Nol3 Fabp4 Dnajc15 Nme2 Txnip Ndufa3 Kdelr2 Klf9 Tnni3 Slc4a3 Coq7 Chchd3 Tns1 Slc25a4 Coq10a Btg2 Nit2
Ndufs7 Mpst Gpx3 Herpud1 Plxnd1 Bola3 Arf5 Ywhah Trex1 Uqcc2 Csrp3 Ndufs6 Unc119 RT1-Da Pi4ka Rpl32 Eif5b-ps1 Itga7 Luc7l2 Rfx7 Cidea Hadh Bag6 Tmem126a Ugp2
Cd74 Hspe1 Anxa1 Myh11 Hipk1 Psmb3 Atp5mc3 Psma2 Plaat3 Psmd2 Nomo1 Ppp1cc Clu Slc35f5 Scn1b Khdc4 Tpt1 Clpp Vegfa Map1a Tmem256 Hadhb Psmd3 Mgll Rbpms

Down-regulated or lower (275):
Abtb2, Acaa2, Acad8, Acss2, Acta1, Actn2, Adora3, Agrn, Aifm1, Akap17a, Akap4, Akr1a1, Akt1, Alas2, Aldh6a1, Alkbh3, Ankmy2, Ap1s2, Apln, Apoo, Arf4, Arid2, Arl6ip5, Arl8b, Atad1,
Atp5f1c, Atp5mc2, Atp5pb, Atp5po, Atp6ap2, Atp6v1c1, Baat, Bag3, Banf1, Bgn, Btbd1, Bud31, C18h18orf32, C1qa, C1qbp, Calm2, Calm3, Capn15, Casq2, Cav1, Cavin1, Cavin3, Ccnd2, Ccng1, Ccz1,
Cdc42, Cdc5l, Cdk11bl1, Chordc1, Chst10, Ciao2b, Cisd1, Ckap5, Clpx, Coa5, Commd8, Copa, Cops2, Cox8b, Cpd, Cpne3, Cpt1b, Csde1, Cul3, Cycs, Dab2ip, Dapk1, Ddx50, Ddx6, Dnpep,
Dram2, Dusp2, Dusp3, Dusp7, Dync1i2, Dynll1, Echs1, Egln1, Egln3, Emc6, Esd, Faap24, Fech, Fhl1, Fhl2, Gask1b, Gbe1, Gfpt2, Ghdc, Glod5, Glul, Gspt1, Gsta2, Gtf2h5, Hbs1l,
Hibadh, Hmga2, Hmgn3, Hnrnpa1, Hprt1, Hrg, Hspa8, Hspb6, Ibsp, Igfbp6, Immt, Inhbe, Irf2bpl, Isg20l1, Jup, Kcna2, Kgd4, Klhl41, Lage3, Lamtor1, Laptm4b, Ldb3, Ldha, Ldhal1, Lman1,
LOC690109, Lrrfip1, Ltbp4, Mag, Mcee, Med1, Mfap5, Mgat3, Micos10, Mlip, Mmp14, Mpc1, Mrfap1, Mrpl17, Mrpl30, Mrps16, Mrps23, Mrps35, Mrps5, Mrps7, Mtch2, Mtmr2, Mtus1, Napa, Ndufb11,
Ndufb5, Nedd4, Nipsnap1, Nlgn2, Npepl1, Nptxr, Osbpl9, Pabir1, Pacc1, Palm2akap2, Papss1, Pcbp1, Pcmtd2, Pcsk6, Pcsk7, Pdcd6, Pde4dip, Pdlim1, Pecr, Perp, Pfdn1, Pgam1, Pgap6, Phb2, Pkig,
Pklr, Pln, Plpbp, Plpp3, Pmp22, Pnpla2, Pole4, Popdc2, Postn, Ppif, Ppm1a, Ppp1r3c, Prc1, Prps1, Psma1, Ptpn11, Pts, Qki, Rab21, Rack1, Rai14, Rbpms2, Rcan2, Rere, RGD1561181,
Rheb, Rhoa, Rhot1, Rnf10, Rnf114, Rnf185, Rpl10a, Rpl29, Rps15, Rps8, Rrad, Rrp7a, S100a16, Scn4a, Sdcbp, Sdf4, Sdhb, Sdhd, Selenop, Sf3b2, Sgcb, Sh3bgr, Slc25a3, Smpd1, Sms,
Snrpb, Snw1, Snx3, Snx5, Sod2, Sparc, Spink8, Stat3, Stmn1, Sub1, Dst, Sumo3, Sypl1, Tacr1, Tceal8, Tcp1, Timm23, Timm8a1, Tjp1, Tmem134, Tmem38a, Tmod1, Tmod3, Tnfsf12, Tomm22,
Tor1aip1, Tpm4, Tprg1l, Trappc13, Tsc22d4, Tsen34, Tspan3, Uba2, Ube2b, Ube2f, Ube2g2, Ube2z, Ubl3, Ubl4a, Uqcrc2, Usp14, Usp28, Vdac2, Vdac3, Vps51, Wsb2, Ybx3, Zeb1, Zfp330, Zfp36l2
